# Ddx3 Represses Mrnas Utrs GSE125114 1

Organism: Homo sapiens
Source: Enrichr library RNAseq Automatic GEO Signatures Human
Set type: genes differentially expressed between conditions of a GEO RNA-seq study

Up-regulated or higher (250):
MANEAL, DHRS11, KLHL12, FGFBP3, CISD2, BEX1, SESN3, DGKD, SLC44A1, ELK1, DDN, SSU72, ATP1A3, PHF21B, SPINDOC, WSCD1, ZNF219, INSIG1, ZACN, AP3B2, MVB12B, RWDD1, GNG4, GDAP1L1, MAP4K4,
RP11-958N24.1, CKMT1B, ARL6IP1, SNX3, GLMP, RUNX3, TET3, MAPK8IP2, CRTC3, KCMF1, SDK1, UQCC6, CRLF3, RASL10B, SCAMP1, ZNF628, DNAJC21, DVL1, GTF2IRD1, RPL23AP42, CH17-39B16.1, GCSHP5, ZNF703, PARD3, RP11-1212A22.4,
KLF15, TMCO6, CACNA1B, BRI3, RPTOR, RMND5B, MAZ, MYL12B, AXIN1, MTSS2, ABHD16A, NSMAF, ATG3, NMNAT2, CYB5R3, CYTH3, HMG20B, KPNA4, BSN, SENP2, CELSR3, PNMA1, IQSEC1, GHDC, SHANK3,
CPLX2, ACY1, AC004057.1, CDK16, FAF1, DLGAP3, FBRSL1, AJM1, C1QTNF3-AMACR, LINC00680, ENTREP2, INA, PRDM13, TMEM121B, HCN2, RP11-2C24.9, PALB2, SART1, PACS2, ZNF777, SPRYD4, GABBR2, RFNG, PPT1, FNDC10,
ALG3, PKP4, PGRMC1, CUX1, POM121C, LRFN3, KIAA0408, RP3-403A15.5, YIF1A, ZNF358, EIF2D, GNAO1, TMEM198, IRAK1, PPFIA1, PKN1, ZNF205, RAD17, PRX, DOT1L, SEMA6B, PARP6, CEP15, DECR2, TCTA,
NPIPA1, POM121, USF2, RP11-140L24.4, CSNK2A2, SPTBN2, PCDHA11, SLC6A8, DVL2, HES6, FBXO7, CCNY, SLC25A5, SOX12, ZBTB12, WBP1L, FAM53B, ACTR1B, SOHLH2, CARMIL3, FAM222A, SETD1A, CABLES1, AC255093.1, MTCL3,
LIMK1, CSDE1, SPTBN4, NCOR2, SYT3, MTHFD2L, ORAI1, TOPBP1, CCDC112, BICDL1, THEM6, TMEM145, CCDC88C, SCAMP5, PAIP1, MTA1, AC068533.7, DAZAP1, COP1, HNRNPA1L3, MSMP, RP11-1035H13.3, NALF2, VAC14, SSH1,
DMPK, GOLGA2P7, AACS, ADISSP, ZMYND19, HMBS, ACTR3B, TCHP, MAST3, WNK2, ZFYVE9, IGFLR1, SRP19, THAP4, RP13-608F4.5, JUND, ENTREP3, KTN1, HIPK2, GABRD, ZBTB7A, PLEKHM2, FAM117A, AC010970.2, ENTR1,
AP3D1, FARP1, ZDHHC14, SYP, SRM, KLHL21, MAPKAPK2, MFHAS1, STK40, CHKA, BEX2, AC009060.2, DNAJC2, TCF3, CMPK1, CTXN1, RAPGEF1, PLPPR2, CDH4, ASPHD1, AP2A1, NSD2, BAG1, RP11-345J4.5, MMP24,
STRBP, DERL3, KCNC1, CPLX1, FAM171A1, CHGB, CLCN7, EPN1, RTL8A, VEGFB, NHERF2, WDR62, DMWD, CHCHD10, GOLGA7B, BTBD2, HIRA, KHDC1, AGBL5, RP11-566K11.2, LHFPL4, ZNF865, RTL8C, BRI3BP, E2F1

Down-regulated or lower (250):
ABTB1, AC007192.4, AC240274.1, ACSL4, ADAM19, AFAP1L2, AKR1B1, AMMECR1, AMOT, AMOTL2, ANKRD20A2P, ANXA3, API5, AQP3, ARFGAP3, ARPP19, ASTN1, ATP2A3, ATP9A, B3GALT5, BAALC, BAMBI, BRWD1, BTG2, BTRC,
C1QTNF1, CASP7, CBX5, CCNA1, CCND1, CCNE2, CDC23, CDH3, CDKN1A, CHMP5, CLSTN3, CLU, CMTM4, CNOT6, COL14A1, COL2A1, COL4A4, COL5A1, CORO2B, CPOX, CPS1, CRABP2, CRKL, CSNK1G1, CSRNP3,
CXADR, CYP24A1, CYP4X1, CYRIB, DCP2, DCTD, DCTN4, DDX3X, DENND2A, DSG2, DUSP5, DYNC1LI2, EBF2, ECE1, ECEL1, EEF1A2, EFCAB14, ELL2, ELOVL4, ENPP2, EPHA2, EPHA7, ERBB3, ETV4, ETV5,
FAIM2, FAM131B, FBLIM1, FBLN1, FEZ1, FKTN, FLNA, FN1, FSTL1, FXYD6, GJA1, GJB2, GPCPD1, GPRC5A, GPRIN3, GREB1L, GSN, GSTCD, H1-2, H2BC12L, HAPLN3, HEG1, HLA-A, HMGN4, HMOX1,
HOXA11, HOXA9, IL17RD, INAVA, ITGA7, ITGA8, ITPRID2, ITPRIPL2, KIF1A, KIF5C, KIT, KLHL22, KRT19, LAPTM4A, LEPROT, LONRF3, LRATD2, LRP2, LYPD6, M6PR, MAGED2, MAP2, MAPK1, MCAM, MDM2,
MED23, MGARP, MICA, MID1, MMP2, MOXD1, MSMO1, MYL12A, MYO5A, MYOM2, NAP1L4, NAV1, NDRG4, NEDD8-MDP1, NEK7, NEURL1B, NID2, NKX1-2, NLRP1, NRAS, NRP2, NTNG2, NUFIP2, NUP58, OLFML2A,
OLFML2B, PABIR2, PADI2, PADI3, PALM3, PAMR1, PDXP, PFKP, PFN1P1, PGF, PGGT1B, PHLDA3, PHLDB2, PIKFYVE, PLAT, PLAU, PMAIP1, POLR2G, POPDC1, PRKAA1, PRRG4, PRUNE2, PTMA, PTPRJ, RAB11FIP1,
RAB3B, RAB6A, RACGAP1, RASSF2, RGS16, RHOU, RP1-317E23.6, RP11-307N16.6, RP11-574F21.3, RPIA, RPS23P8, SCARA5, SCN4B, SCUBE1, SEPTIN3, SERINC3, SERTAD4, SESTD1, SGCB, SHTN1, SLC25A22, SLC25A24, SLC30A10, SLC30A7, SLC45A3,
SLC4A4, SLC4A8, SNAP23, SNCG, SORBS1, SPOPL, SPRY4, STAMBP, STARD3NL, STAT3, STMN1, STON1, SYNGR3, SYPL1, SYT11, SYT17, SYTL5, TENT5A, TENT5C, TGOLN2, TIMP2, TMEM100, TMEM164, TMEM168, TMEM245,
TMEM250, TMEM255A, TMEM59L, TMEM64, TMOD1, TMTC3, TNFRSF12A, TNKS2, TSPAN12, TUBB2B, UBTD2, VAT1L, VSTM2B, VSTM4, WNT11, WNT3A, YOD1, ZCCHC10, ZDBF2, ZDHHC20, ZNF24, ZNF346, ZNF518B, ZNF678, ZNF736

Study: GSE125114
